CPC015 A375 6H-betamethasone acetate-10.0
Homo sapiens, Enrichr library LINCS L1000 Chem Pert

Set type: genes differentially expressed after treatment with a drug or compound
Resource: https://clue.io/

Up-regulated or higher (51):
- CD6 (CD6 molecule)
- ARID5B (AT-rich interaction domain 5B)
- GHITM (growth hormone inducible transmembrane protein)
- ZSCAN18 (zinc finger and SCAN domain containing 18)
- ERG (ETS transcription factor ERG)
- ARHGAP35 (Rho GTPase activating protein 35)
- CALU (calumenin)
- CD44 (CD44 molecule (IN blood group))
- CGREF1 (cell growth regulator with EF-hand domain 1)
- ADRA2A (adrenoceptor alpha 2A)
- CALM1 (calmodulin 1)
- BCL6 (BCL6 transcription repressor)
- CGGBP1 (CGG triplet repeat binding protein 1)
- ADH5 (alcohol dehydrogenase 5 (class III), chi polypeptide)
- ZNF862 (zinc finger protein 862)
- CYP1A2 (cytochrome P450 family 1 subfamily A member 2)
- ASH1L (ASH1 like histone lysine methyltransferase)
- ADRA2B (adrenoceptor alpha 2B)
- APOC4 (apolipoprotein C4)
- PCM1 (pericentriolar material 1)
- NRTN (neurturin)
- KDSR (3-ketodihydrosphingosine reductase)
- NRSN2 (neurensin 2)
- CYP51A1 (cytochrome P450 family 51 subfamily A member 1)
- ATP2B4 (ATPase plasma membrane Ca2+ transporting 4)
- DPY19L2P2 (DPY19L2 pseudogene 2)
- ASGR2 (asialoglycoprotein receptor 2)
- APOBEC3A (apolipoprotein B mRNA editing enzyme catalytic subunit 3A)
- OPLAH (5-oxoprolinase, ATP-hydrolysing)
- NOX4 (NADPH oxidase 4)
- EPOR (erythropoietin receptor)
- BCAP29 (B cell receptor associated protein 29)
- COL10A1 (collagen type X alpha 1 chain)
- DMWD (DM1 locus, WD repeat containing)
- QTGAL (queuosine-tRNA galactosyltransferase)
- ZFP36 (ZFP36 zinc finger CCCH-type)
- ITCH (itchy E3 ubiquitin protein ligase)
- ALOX5AP (arachidonate 5-lipoxygenase activating protein)
- ZSCAN2 (zinc finger and SCAN domain containing 2)
- ADCY9 (adenylate cyclase 9)
- BRCA2 (BRCA2 DNA repair associated)
- FGFR3 (fibroblast growth factor receptor 3)
- CDK10 (cyclin dependent kinase 10)
- CRY2 (cryptochrome circadian regulator 2)
- DENR (density regulated re-initiation and release factor)
- AP2S1 (adaptor related protein complex 2 subunit sigma 1)
- APOOL (apolipoprotein O like)
- MARCKS (myristoylated alanine rich protein kinase C substrate)
- ADRB3 (adrenoceptor beta 3)
- ERAP1 (endoplasmic reticulum aminopeptidase 1)
- ART3 (ADP-ribosyltransferase 3 (inactive))

Down-regulated or lower (36):
TANK, CYP2C9, NRG1, DNAH9, CMAS, PRL, HSP90B1, AKT1, SASH3, NR3C1, PPIA, MELK, PPFIBP2, DTNA, IL16, OAZ2, CCHCR1, DSP, G3BP2, HAVCR1, DSG2, CARMIL1, ACTL6B, FOXC2, DICER1,
XK, RAB3GAP1, ARHGAP28, LHX1, KANSL1L, MAMLD1, WASHC3, GPD2, DBH, KIF1B, ADRA1A
